# estradiol DB00783 human GSE11352 sample 2729

Organism: Homo sapiens
Source: Enrichr library Drug Perturbations from GEO
Set type: genes differentially expressed after treatment with a drug or compound
Resource: http://www.ncbi.nlm.nih.gov/geo/

Up-regulated or higher (390):
NUP35 MRPS23 SEC23B SLC7A5 C19orf33 NME1 NOP56 FDFT1 EIF6 CELSR2 TRMT10C EIF4A3 PHB1 LMBR1 STARD10 CACYBP CMSS1 ENOPH1 SSB SNRNP25 SLC25A1 TRIAP1 HPRT1 C2orf69 BOLA2
ADRM1 DHCR7 RPN1 ARF6 PSMD14 CYC1 GMNN HIF1A RPL5 SRSF2 AIMP2 GGCT FUCA2 NARS2 CCT7 ASS1 CCT2 VRK1 KARS1 PPIF HSPB8 MRPS34 PTMA RAD23A GREB1
PSMC3 NUCLEOLIN CCND1 RNPS1 SLC19A2 DDX21 RET CKS2 EIF2S3 EIF2S2 DNAJA1 STARD7 SLC25A32 SSBP1 PRC1 TBCA EEF1B2 UTP18 HSPA1A B4GALT1 S100A7 GEMIN5 ISCU BRIP1 EMG1
TSKU CCT3 AHSA1 CCT6A LAP3 SFN EIF2S1 TMEM64 CKS1B CCDC86 HSPH1 MRFAP1 MRPL14 GTPBP4 IMP4 LTAP1 MELK RAD51C PRELID1 NDUFAF2 NUTF2 CEBPB WDR3 TXNDC12 IGFBP4
OSTC IFRD2 ALYREF CD81 PSMB5 SNRPD3 DCTPP1 MRPL15 EIF3D LOC100288985 MCM6 RRS1 PPIB PTP4A1 DYNLL1 NHERF1 CALM1 MTHFD1 MRPL16 PAICS PSMG1 ABAT EIF3G CS GINS1
MRPL49 TOMM6 RAB31 DPM1 NAA50 TMEM147 NOP58 KLF10 NOP16 NAE1 SULF2 PPIL1 MCM2 H4C3 NPY1R PNP SERBP1 RPP40 BRI3BP SLC7A2 BANF1 SELENOS TPD52L1 NUP107 SET
TOMM40 SMS NXT1 FAU SLC25A5 C19orf48P HSPA5 RBM24 SSR1 SMIM15 NHP2 NDUFAB1 RPL27 DUT VDAC2 MRPL18 SRM RPL22L1 PPP1CC CHCHD3 MRPL3 PDIA6 POLE3 SNRPA1 PCNA
PTMAP5 EIF5A GLA MSMO1 CHAC2 HSP90AB1 EIF3E PFDN2 DNAJB11 TUBB4B HSP90AA1 SF3B4 ARMCX6 ATP5MK TOMM20 HIGD1A CXCL12 FABP5 PTDSS1 PLOD2 DHRS2 EIF3CL NAA20 CYCS TRA2B
UBE2S YWHAG ABCE1 GTF3A TPI1 TPBG PCBP1 NOC3L TUBA1A UGDH ZNG1A TPRKB TMEM138 ZNF706 DKC1 PTP4A2 PTRH2 SLC3A2 GLRX5 SPCS1 EIF3J IER3 SLC26A2 WDR12 MRPL36
ETF1 CXXC5 NOLC1 TMX1 CTPS1 ILF2 CRELD2 CNBP EDF1 RNASEH2A RRM2 XBP1 RAN PBK LY6E UBE2M FEN1 XPOT CA12 PARK7 ANP32B TMEM135 ZMPSTE24 NARS1 RPS26
NRIP1 UNG KPNA2 STUB1 PA2G4 TOMM5 HMGCS1 CD47 PRSS23 BLVRB C1QBP ZNG1F E2F6 YBX1 DIMT1 CSE1L TIMCC HNRNPAB GLRX2 POLR3K COA4 MAPK6 UQCRFS1 ATP6V0B TFAP2C
LOC93622 ARPC5L COPS9 CCDC47 YIF1A TKT SLIRP CDC123 MREG G6PD HSPA9 EIF4A1 SYAP1 NOL11 RANBP1 TUBB CMC2 BOLA3 MTCH2 LSM1 PNPT1 SNRPF KRT19 CHCHD10 APRT
SERPINA3 TCERG1 POLR2K RAB5IF RUVBL1 IARS1 LAMTOR1 PKIB ARPC3 CTSD LDHA MRPS17 PRMT6 SLC1A5 MYOF PRMT5 TUBB3 PSMD12 TFRC SRSF7 PRMT1 CDK1 SEM1 PRPF19 UBE2T
VDAC1 PRPF4 CIAO2A GCSHP5 LYSMD2 TOB1 SRSF1 TIMM10 MCM7 HSPE1 NPM1 SLC38A2 ATP5PF DYNLT3 ODC1 SF3B5 NEDD8 DANCR ATP1B3 UHRF1 GTF2H2 CBX3 MAD2L1 UBE2C EIF1AX
SNHG16 SEMA3C RPL36AL HSPD1 CCT5 FKBP4 FBL EIF5 RTRAF GTF3C6 GCH1 MRPS30 SF3B6 PRR13 CDK4 STIP1 MRPL22 ERH SETP4 PPA1 PHB2 HSPA8 SNRPD1 NSA2 PGR
AMD1 TUBB6 SNHG1 SIAH2 SERF2 POLR2G EGR3 SLC25A39 SYTL5 RPF2 MARCKSL1 HSPA1B UBL3 SMG1P5 NOP10

Down-regulated or lower (210):
ADIPOR2, MAL2, SLC12A2, S100P, RPS16, ATP1B1, RPL13AP6, NME7, NCOA3, RPL23A, ACTG1, DSP, PPL, RPS4X, DNAJC1, FAM107B, RPSA, COX6A1, ISG15, PSME1, MT-ATP6, PPIA, RPLP0P6, CDC50A, IFIT1,
RPS19, SAT1, LGALS1, MT-CO2, SOCS2, PABPC3, TSTD1, SLC35A1, YPEL5, MYO6, CDH3, PSAP, RPS17, ARNT2, KRT18, GPD1L, LRP11, FOXA1, S1PR3, TXNIP, FBP1, MLPH, H2AC19, GSTM3, CIB1,
H2AC6, TMEM14A, BTG1, CCNG2, GAPDH, NFKBIA, IRF2BPL, DSTN, RPL36A, LOC100129361, ID2, IRF9, ACTB, GRB14, TP53INP1, WSB2, RACK1, KLHDC2, MORF4L1, DDX5, RPS3, ABCG2, GNAS, EFNA1, UBA52,
PLEKHF2, KYNU, RPS3A, UBA1, GABARAPL2, TMBIM6, RPS2, ADIRF, RPS6, SYTL2, FTH1P5, DKK1, MYO1B, MT-CO1, DBI, DHCR24, TMSB4X, ZFP36L2, CERS2, RBL2, ETFA, TSPAN13, EEF2, PRKAR1A, COMT,
HILPDA, DTX3L, S100A10, H1-0, IFITM1, SLC2A10, TMA7, SGCG, LITAF, TACSTD2, LRATD2, EEF1A1, MB, SIDT1, PPP3CA, NQO1, RPL8, ANXA3, TPT1, TUBA1C, TMSB10, EPCAM, BASP1, RPL37A, EEF1A1P9,
ATF4, STOM, PPT1, SEC16A, ABHD17C, EEF1G, RPL13A, GPR160, ATOSA, CSTA, GATA3, ARL6IP1, DDR1, RPL28, HMGN2, RPS18, C12orf57, ID1, UBC, SDCBP, TMEM59, RPLP0, RPL12, RPS29, DDIT4,
OSBPL9, CD63, NIPSNAP2, PNRC1, CCNG1, ID3, EIF4B, BCAS3, CLU, ACSL3, BAMBI, LXN, C9orf152, GTF2IP1, RXRA, PIK3R3, TXNRD1, SMIM14, SERINC3, GPRC5A, CKMT1A, VMP1, RPN2, ADM, CD24,
FTH1, RFX5, SELENOP, DCAF6, ACTR3, ZNF217, IFITM3, S100A16, TRIM37, SPDEF, RPL31, CAPNS1, PSME2, MYL6, LRATD1, GNG5, EEIG2, TMEM150C, RPL35, REEP5, COX4I1, MYL12B, ATP5F1E, ENO1, H3P6,
NTN4, COX7A2, RPL30, B2M, CDKN1B, PPP1R3C, MT-ND2, HADHB, ZDHHC7, H2BC5

Study: GSE11352
